CPC019 VCAP 24H-BRD-K74486276-10.0
Homo sapiens, Enrichr library LINCS L1000 Chem Pert

Set type: genes differentially expressed after treatment with a drug or compound
Resource: https://clue.io/

Up-regulated or higher (79):
- AAGAB (alpha and gamma adaptin binding protein)
- ADAMTS8 (ADAM metallopeptidase with thrombospondin type 1 motif 8)
- ADCY9 (adenylate cyclase 9)
- ADH5 (alcohol dehydrogenase 5 (class III), chi polypeptide)
- AKT1 (AKT serine/threonine kinase 1)
- ALMS1 (ALMS1 centrosome and basal body associated protein)
- APEH (acylaminoacyl-peptide hydrolase)
- APOE (apolipoprotein E)
- APRT (adenine phosphoribosyltransferase)
- ARHGEF3 (Rho guanine nucleotide exchange factor 3)
- ARTN (artemin)
- ASIC2 (acid sensing ion channel subunit 2)
- ASPN (asporin)
- ATXN2L (ataxin 2 like)
- BABAM2 (BRISC and BRCA1 A complex member 2)
- BAIAP2 (BAR/IMD domain containing adaptor protein 2)
- BAX (BCL2 associated X, apoptosis regulator)
- BLK (BLK proto-oncogene, Src family tyrosine kinase)
- BLOC1S1 (biogenesis of lysosomal organelles complex 1 subunit 1)
- C1QB (complement C1q B chain)
- CA12 (carbonic anhydrase 12)
- CALHM2 (calcium homeostasis modulator family member 2)
- CALM1 (calmodulin 1)
- CAPN9 (calpain 9)
- CAPRIN1 (cell cycle associated protein 1)
- CASP10 (caspase 10)
- CASP6 (caspase 6)
- CBLB (Cbl proto-oncogene B)
- CCDC144A (coiled-coil domain containing 144A)
- CCR3 (C-C motif chemokine receptor 3)
- CCT8 (chaperonin containing TCP1 subunit 8)
- CD55 (CD55 molecule (Cromer blood group))
- CDKN2D (cyclin dependent kinase inhibitor 2D)
- CDO1 (cysteine dioxygenase type 1)
- CEP72 (centrosomal protein 72)
- CGREF1 (cell growth regulator with EF-hand domain 1)
- CHRDL1 (chordin like 1)
- CLN8 (CLN8 transmembrane ER and ERGIC protein)
- CRYZ (crystallin zeta)
- CST8 (cystatin 8)
- CTBP2 (C-terminal binding protein 2)
- DENR (density regulated re-initiation and release factor)
- DSG2 (desmoglein 2)
- DUSP10 (dual specificity phosphatase 10)
- EDEM2 (ER degradation enhancing alpha-mannosidase like protein 2)
- EIF1AX (eukaryotic translation initiation factor 1A X-linked)
- EN2 (engrailed homeobox 2)
- ESYT1 (extended synaptotagmin 1)
- FBXO11 (F-box protein 11)
- GAR1 (GAR1 ribonucleoprotein)
- GGCX (gamma-glutamyl carboxylase)
- GNB5 (G protein subunit beta 5)
- GNG5 (G protein subunit gamma 5)
- GOLGA1 (golgin A1)
- HESX1 (HESX homeobox 1)
- HLF (HLF transcription factor, PAR bZIP family member)
- IQGAP1 (IQ motif containing GTPase activating protein 1)
- ITGA8 (integrin subunit alpha 8)
- ITSN2 (intersectin 2)
- JPT2 (Jupiter microtubule associated homolog 2)
- KLF3-AS1 (KLF3 antisense RNA 1)
- LEPR (leptin receptor)
- MEST (mesoderm specific transcript)
- MNAT1 (MNAT1 component of CDK activating kinase)
- NAXD (NAD(P)HX dehydratase)
- NOTCH1 (notch receptor 1)
- NQO2 (N-ribosyldihydronicotinamide:quinone dehydrogenase 2)
- NRSN2 (neurensin 2)
- NRTN (neurturin)
- PLS1 (plastin 1)
- PPIL2 (peptidylprolyl isomerase like 2)
- PPP1R14B (protein phosphatase 1 regulatory inhibitor subunit 14B)
- PPP2R5B (protein phosphatase 2 regulatory subunit B'beta)
- PPP2R5D (protein phosphatase 2 regulatory subunit B'delta)
- RETREG2 (reticulophagy regulator family member 2)
- SIKE1 (suppressor of IKBKE 1)
- STK10 (serine/threonine kinase 10)
- STX1A (syntaxin 1A)
- WASHC4 (WASH complex subunit 4)

Down-regulated or lower (35):
ACTN4 ADGRE3 ALOX12 ARL1 CDC16 CEP41 CNOT4 COX5B CTTN CUL9 CYP3A4 DPP6 EED EIF4EBP1 FKBP4 FOLH1 GART GP2 GUCY1A2 H2AC6 HAO2 HGF HLA-DRA HMGCR IFFO1
MAGI1 MBNL2 NRIP3 PRKACA PSMG1 RFX5 SMNDC1 TGFBR2 TPD52L2 UBE3B
